# CCDC74A

Organism: Homo sapiens
Source: CM4AI KOLF21J CRISPRi Gene Perturbation Atlas, Harmonizome

Up-regulated genes (210):
ABLIM1, ACE2, ADGRA1, ADIRF, AKAP14, ALDH3A1, ALDH8A1, ANGPTL3, ANKRD34A, ANKRD55, ANKRD63, ANP32A, ARL13A, AVPR1A, BCL2A1, BDKRB1, BRINP2, C2orf66, C9orf153, CALML5, CAPSL, CARD9, CCDC33, CCDC87, CD244,
CD3E, CD8A, CEACAM8, CELF3, CEP97, CERK, CIMIP3, CLCN4, CMTM5, CNTFR, COX4I2, CRHBP, CRYGN, CSNK2A2IP, CST5, CYGB, DAO, DES, DMRTA2, DNMT3B, DOK7, DPRX, DRD4, EDN3, EPO,
ERICH3, FAAP20, FCER2, FCMR, FIBIN, FLYWCH1, FOXI2, GBP1, GBP3, GCNT3, GDF10, GK3, GLP2R, GNG8, GNGT2, GP5, GPBAR1, GPR26, GPT, H1-8, H2AC21, HEPN1, HES7, HIBCH, HNRNPA3,
HPX, HRCT1, HSPA4L, IGFL2, IL13RA2, IL2RA, IL5, INCENP, IRAK3, IRX5, ITGAL, ITIH2, ITIH6, IVNS1ABP, KCNA2, KCNJ8, KLHL6, KLRK1, KMT2E, LAMP2, LAPTM5, LCN1, LGSN, LILRB5, LINGO2,
LKAAEAR1, LONRF3, LRCH3, LRRC32, LRRC72, LYVE1, MAP1LC3C, MBIP, MC1R, MEIG1, MEP1B, MISFA, MMP12, MMP28, MOBP, MOS, MS4A13, MS4A4E, MS4A6E, MTERF4, MTMR9, MTPN, MYH6, MYOCOS, NAA35,
NKPD1, NLRP6, NRN1, NTSR2, NWD1, NXPE2, OR10AG1, OR14J1, OR1L6, OR1L8, OR2A25, OR2T8, OR52H1, OSGEPL1, OTX2, OXT, PADI1, PAN3, PARP11, PCDHGA2, PCDHGB3, PDE1B, PGM5, PHOSPHO1, PJA1,
PJVK, PLAAT2, PLAU, PLCD4, PLEKHD1, PON1, POTEJ, PRRT4, PRSS27, PSD2, PSKH2, PTGDR, RAD51AP2, RBM28, REELD1, RHAG, ROPN1L, SBSN, SC5D, SERPINA12, SERTM2, SETD7, SH3TC1, SIGLEC16, SKOR2,
SLC38A2, SLC48A1, SMIM38, SMPDL3A, SPDYC, SPINK14, SPINK4, SPINT3, TAF7L, TEX19, TGM4, THBD, TIMD4, TM9SF3, TMC3, TMEM132C, TMEM132E, TMPRSS11F, TPM2, TPPP2, TRADD, TRAPPC2L, TRH, UPK3B, VPS52,
VWA3B, VWC2L, WDR35, YME1L1, ZCCHC8, ZFC3H1, ZIM2, ZNF416, ZNF417, ZNF596
